Organism: Homo sapiens
Source: Harmonizome dataset GEO Signatures of Differentially Expressed Genes for Viral Infections
Set type: virus perturbation
Association: gene-virus associations by differential expression of gene following viral infection
Measurement: gene expression by microarray

Increased expression (300):
DDX3X SETX RTP4 C6orf62 TENT5A ITPRIPL2 SMAD1 NBN DMTF1 PXK ADAMTSL3 SAMD9L PHF11 RBM43 ZFAT RNF19B XRN1 GBP1 FMR1 HLA-F SLC18B1 FYTTD1 ZNF217 IRF6 CARD6
GBP3 ADAR IFITM2 LAP3 IFIT5 RIGI MT1L BMAL1 OSCAR NRIP1 SMARCA5 STAT1 HERC6 NDUFA9 PURB GPBP1 LGALS9C LACTB MLKL XPO6 PI4K2B CCNL1 PLXNA2 ZNFX1 TOR1B
NLRC5 GAB3 AIM2 N4BP1 DDX60L MFN2 SP110 SNX6 CDC73 APOL1 LDHA SCIN DAPP1 DDX60 IRF2 DDX52 PCGF5 DEDD MCUB CDC42EP4 WDR44 SQOR NOD1 EIF2AK2 PDZD7
NCOA7 PRRC2C LAMB1 SLFN12 BIRC3 PGGHG CYP26B1 HESX1 CFAP126 BIRC2 MGC10814 ABCC3 HSP90B1 OFD1 EPN1 PLSCR1 ISG20 CHD8 SOCS1 ZC3HAV1 CFH SPTLC2 ZNF267 CD164 RNF149
RBBP6 PARP8 TLR3 NMI PDIA4 IFNA16 CTSS CXCL3 APOBEC3G IFITM4P TFG IER3 NUB1 ANKRD10 PPA1 TRANK1 LNPEP ITGA3 MILR1 CLDN7 PNPT1 TAP1 IFNB1 NPC1 SHISA5
RNF114 PABIR3 LOC100288798 CEBPD SLC6A16 SMCHD1 TBC1D22B CASP4 MST1R GTPBP1 PPP2R2A THSD1 MARCKSL1 ATG4B HLA-E JAK2 FBXO7 SEMA4B SCLT1 RBMS2 ENDOD1 HES1 MX2 BRD2 ZNF710
FAM76B SIRPB1 GPR180 PPP4R3B ADAM17 IFI35 LAG3 EMC2 ZNF747 PGAP1 NUDCD1 ARID4B IER2 SLFN5 PROM2 USP25 SYNJ1 ST14 ARL6IP6 SART3 NF1 IFIH1 OTUD4 DIMT1 CD55
CCDC149 XPR1 OSR2 HLA-G USP30-AS1 OVOL1 IL22RA1 APOL2 NOL3 MMP25 DUOX2 TIA1 CKAP4 RORB NCDN OAS2 DNAJA1 CEP72 PARP9 PHLPP2 LGALS9 SMS BTN3A2 CARD17P GORASP1
KCNK5 CTNNBL1 CASP7 ANGPTL4 ALPK1 INSL4 ERAP2 CNP PRRC2A TMEM140 TRIM41 TENT4B IFITM3 PHACTR4 XPO5 SRFBP1 TXNIP TMEM60 PIP4K2C IFIT3 CACTIN METTL4 RNF31 EP300 TNFSF10
ELK4 COXFA4L3 FAM8A1 FZD5 COL17A1 XAF1 CARD8 IFI44 PSPC1 TRIM38 CAB39 NUPR1 LITAF PSMA2 AZI2 ARHGAP17 ACE2 TNRC18 FAS CXCL2 CXCL10 TMEM123 SEC24A RBSN NEDD1
TMTC1 MX1 IGFBP4 MT1G PNRC1 DOCK9 SMG1 OR52B2 GPSM3 SSTR2 UBE2L6 TTC38 GCH1 METTL22 TENT4A BMPR1A STARD5 BRD7 GLRX RAD9A PUF60 BAG1 ZSWIM6 DCTN4 CASP1
FBLN1 ELOVL7 TMX1 PTGS2 PPP3CC ELMO2 HSH2D SPDL1 FXYD3 SAP18 ABAT DYNLT1 SLC25A28 MT1H CXorf38 LOC728743 WDFY1 HERC5 IGFLR1 MGAT1 ANKRD20A11P IRF4 IL1A RMI1 SPTLC1

Decreased expression (300):
UPRT, PUS10, SGMS1, STARD7, GSTP1, LRRC37B, RARS2, TAF9B, PPP3CA-DT, SLC25A3, TMEM203, MDFIC, MCM7, PSMD1, SH3PXD2A, PRDX4, LMAN2L, KAT7, ZNF345, KLHL12, MCM3, NFATC3, MRPS35, CKAP5, NDUFB2,
ZFTA, SAE1, ANKRA2, EIF2AK4, ZNF875, BBS10, PRKCD, POLR3B, TRMT1, ATP5PD, USP48, ARMC10, LDAH, VAMP7, SLC35D1, ATP5F1A, RNF20, NAT10, FLVCR1-DT, LANCL1, LONP2, SAMM50, BRMS1L, DDX23, HDAC1,
EEF1A1, SLC49A4, WASHC5, PRPSAP2, EIF4G2, FKBP7, RPLP1, WBP1, MAP2K4, EXOC6B, MCMBP, ZNF24, INTS4, TBL1XR1, SMPDL3A, ARL5A, YIF1B, TDRKH, S100A6, TUBA3D, TPST2, DCTPP1, NTF4, POC1A, SF3A3,
CRLS1, RNF8, CCDC127, TIGD2, BCS1L, KLHL9, VPS8, LINC00662, INPP5K, UTP18, RTN3, ANKRD27, RWDD2A, COX7C, DCTN2, MTO1, PAICS, RGPD2, GULP1, PPP1R35, LYSET, SLC48A1, FNBP1L, FBXO33, UQCRFS1,
MRPL58, BEX3, CLASP2, MTX2, TMEM64, EPRS1, SPRTN, POLDIP2, ANAPC11, SPIN2B, FAM86C1P, MRPS24, RBM12, HYPK, TMEM184C, PDIK1L, EIF2B5, ACOX1, ITGB1BP1, ARMCX5, TM4SF1, FIG4, GHITM, PRDX6, AKTIP,
PGBD2, GABARAP, DHX9, SUMF1, SUPT16H, SAP30L, PUM1, COPS3, SMAD2, SMIM10L2B, SCFD1, MYO5A, GUF1, KPNA2, POLR2L, SNHG16, PDHB, MRPL20, EXOC4, ZNRF1, TEX261, LINC02901, MRPL52, BEND7, PIBF1,
C2orf15, PYGL, YWHAE, EIF3F, RNF14, ZNF354A, TACC1, TARDBP, FDX2, RABEPK, CELF6, ECHDC1, GOPC, MRPS5, LOC100128775, ZNF485, SAC3D1, EEPD1, TRAF6, APEX1, CNOT10, TALDO1, TMEM70, NDUFS5, NAA50,
ZNF233, SPNS1, UBR7, ZNF606, TIMM50, DYNC1I2, PABPC1, AIMP2, MINDY3, LOC100506098, COX16, ZNF219, WDR12, HTRA2, H3-3A, PGPEP1, HOMER2, ZNF329, BEX2, UROS, SECISBP2L, CPSF4, MBNL2, RPL23AP82, FAM13B,
TOP1MT, ATP6V1B2, ANAPC1, EEF1E1, GOLPH3L, F12, NEMF, CCT8, ATP5MG, SOS2, ATG4C, NBPF3, CEACAM6, ZMYM2, MLPH, THEM6, SEC13, CSTF1, RNF2, CRYZL1, WDCP, SLC27A4, MMADHC, CHCHD3, CYCS,
ESRRA, CCNG2, RNMT, GPRASP3, SLC25A16, SAMD13, COX4I1, COMTD1, PHAX, NXT1, RWDD4, SNAP47, PTPRS, WDR59, PCBP2, IP6K2, ZNF436, NEBL, EIF3H, TXNL1, CNOT7, FTL, IKBIP, XPO4, SLC46A3,
ZNF211, PWP1, GOT2, RPL4, ERI2, NCBP1, GPRASP2, CIAPIN1, MTA3, FBXO30, OPA1, RPP40, ROCK1, CACYBP, VPS35L, GRSF1, GAS5-AS1, TUBA1A, DEF8, FMO4, LDHB, POLE4, NME3, VPS51, POLR2B,
POLR2H, MRPL39, RBM15B, NME2, CCT7, HCFC2, BOD1, C8orf33, ZNF229, HACD2, WBP1L, CEP20, SLC19A2, SCLY, RRAGD, AP1G2, UHRF2, WWP1, CMC1, TCEAL4, MAP3K4, FANCI, KLHL5, STN1, LIMK2

Gene set: A-CA-04-2009(H1N1)_24Hour_23935999_GSE47960
Study: GSE47960
Link: http://www.ncbi.nlm.nih.gov/geo/query/acc.cgi?acc=GSE47960
